# K562 FULVESTRANT 1ΜM 24H

Organism: Homo sapiens
Source: Enrichr library Sciplex Drug Perturbation Signatures 2025
Set type: genes differentially expressed after treatment with a drug or compound
Resource: https://jaspar.elixir.no/

Up-regulated or higher (498):
ABCC4, ACTR3, ACTR3B, ADAM9, ADAMTS3, ADCY8, ADGRB3, ADGRV1, ADNP, AFG1L, AFG2A, AGAP3, AGPS, AHCTF1, AHCYL1, AHI1, AIFM1, AK1, AK8, ALKBH1, ANAPC16, ANKRD11, ANKRD17, ANO6, AP1S2,
APPBP2, ARAP3, ARHGAP6, ARHGEF12, ARHGEF2, ARID1B, ARID3A, ARIH1, ARL5A, ARL6IP6, ASAP1, ASCC3, ASPM, ASXL2, ATF6, ATIC, ATL2, ATP11C, ATP5MC2, ATP5PB, ATP6V0A1, ATXN2, BAZ2A, BAZ2B, BCL2L1,
BCOR, BCR, BIRC6, BLTP3A, BMP2K, BNIP3L, BTNL9, BTRC, BUB1, CAB39, CACUL1, CAMK2G, CAPN2, CCAR1, CCDC91, CCNT1, CCT5, CD46, CDC73, CDK13, CDK5RAP2, CDS2, CEBPZ, CENPF, CEP192,
CEP83, CEP85, CEP85L, CHCHD3, CHD1L, CHD4, CHD7, CHD9, CHORDC1, CLASP2, CLEC16A, CLIC1, CLINT1, CLTC, CLYBL, CMC4, CMPK1, COLGALT1, CORO2A, COX6A1, CPNE7, CPSF4, CRK, CSNK1A1, CTPS1,
CTPS2, CUX1, CYB5B, CYFIP1, DCAF5, DCAF7, DCHS2, DCP2, DDX10, DDX56, DESI2, DHCR7, DHRS3, DHX36, DHX9, DIAPH1, DIAPH3, DIS3L2, DNAAF9, DNAJA3, DNAJC1, DNAJC16, DNAJC7, DOT1L, DSG2,
DSTYK, DYNC1H1, DYRK1A, E4F1, EDARADD, EEA1, EFL1, EGLN1, EIF3A, EIF3I, ELF4, ELP6, EML4, EPB41, EPB41L2, ERBIN, ERCC6L2, ERI1, ERMAP, ESYT2, EXOC1, EXOC4, EZR, FAM133B, FAM193B,
FARS2, FBXO34, FBXO42, FBXO9, FBXW2, FLNC, FRRS1, FUBP3, FYB1, FYCO1, GABRG3, GALK2, GDA, GDNF, GFOD1, GIPR, GLG1, GMDS, GNB1, GPR137, GRB10, GTSF1, H2AC6, H2BC4, H2BC5,
H2BC8, H3-3B, H4C8, HBS1L, HEPH, HIVEP1, HMOX2, HPCAL1, HPS4, HS2ST1, HSPG2, HYCC2, IFITM2, IFT25, IGF2R, IGSF1, IL23R, ILF3, ILKAP, ILRUN, IQGAP1, IQGAP2, JMJD1C, KATNBL1, KCNH2,
KDM6A, KEAP1, KIAA1328, KIAA1958, KIF13A, KIF1B, KIF21A, KIF2A, KMT2C, KNOP1, LARP4, LATS1, LDHB, LDLR, LIN28B, LMBRD1, LMNA, LONP2, LPAR5, LPCAT3, LPGAT1, LRIF1, LRP6, LRPPRC, LRRFIP2,
LTBP1, MACO1, MAGT1, MAML2, MAN1A1, MAP3K14, MAP4, MAPK1, MARCHF6, MBOAT2, MBTPS1, MDN1, MECP2, METTL15, MIB1, MICU1, MIER1, MKNK2, MPDU1, MRS2, MTCL2, MTHFR, MTMR12, MTOR, MTR,
MUSK, MYADM, MYLIP, MYO9B, NACA, NAP1L1, NARS2, NBR1, NCAPD2, NCOR2, NDC1, NECTIN2, NFIA, NIPBL, NKTR, NLRP1, NME6, NOL10, NR2C2, NSMCE2, NSRP1, NSUN2, NT5C2, NT5C3A, NUDT19,
NUMB, NUP107, NUP153, OAZ1, ODR4, OFD1, OSBPL8, OSBPL9, P4HA1, PARP1, PDCD11, PDE3B, PDE8A, PDIA3, PDLIM5, PDS5A, PDSS2, PHF20, PITPNC1, PKN1, PLA2G12A, PLD3, PLIN3, PLOD3, PNISR,
POM121, POM121C, POTEF, POU2F1, POU6F2, PPP1CC, PPP2R1B, PPP4R3A, PRDX5, PRELID2, PRKAR2B, PRKRIP1, PRP4K, PRRC2A, PRRC2C, PSTPIP2, PTCD3, PUM1, QKI, RAB11FIP1, RAB28, RAB31, RAB3GAP1, RAB5A, RAB6A,
RAD17, RAD51B, RANGAP1, RASA2, RASSF3, RAVER2, RBBP6, RBL1, RBM15, RBM25, RBMX, RDH13, REPS1, RHAG, RHOBTB3, RIPK1, RNASE3, RNF170, RNF24, RNGTT, RO60, RORA, RPL15, RPS12, RPS17,
RPS2, RPS6KC1, RPSA, RREB1, RRP12, RSRP1, RTF2, RTN4, SAMD4A, SAMTOR, SCAF8, SCFD2, SCG3, SDCCAG8, SEC11A, SELENBP1, SELENOT, SENP6, SENP7, SEPTIN6, SERBP1, SERPINB9, SET, SETD2, SGMS1,
SIK3, SIMC1, SLC13A3, SLC17A5, SLC25A17, SLC25A46, SLC27A5, SLC2A3, SLC30A5, SLC33A1, SLC38A10, SLC39A14, SLC5A3, SLC7A1, SLC7A6, SMC4, SMC5, SMC6, SMG1, SMG7, SMURF1, SMYD3, SND1, SNRNP70, SNRPD3,
SNX19, SOD2, SOX6, SPIDR, SPTB, SPTBN1, SRFBP1, SRPK1, SRPK2, SRSF11, SRSF4, SS18, SSB, STAU2, STX12, STYXL1, SUCO, SUPT3H, TAB3, TACC1, TAPT1, TCEA1, TCERG1, TCF12, TCF3,
TCF7L2, TEAD1, TET1, TFCP2, TIMM50, TLN1, TM9SF4, TMCO1, TMED10, TMEM161B, TMEM181, TMEM214, TMOD3, TNIK, TOGARAM1, TOMM20, TP53, TP53BP2, TPX2, TRIM33, TRIP11, TRIT1, TRPC4AP, TRPS1, TRUB2,
TSEN2, TSPAN14, TSPAN5, TTC19, TTC32, TULP4, UBAP2L, UBE2D2, UBE2G1, UBE2H, UBE2L3, UBE2Q2, UBE2R2, UBE4B, UGCG, URB1, USP40, USP45, USP48, UTRN, VCP, VPS53, VTI1A, WDFY1, WDPCP,
WDR37, WDR44, WDR70, WWP2, XPO6, XPO7, XPR1, XRCC5, YBX1, YES1, YWHAE, YWHAZ, ZDHHC14, ZEB2, ZFAND3, ZFR, ZNF277, ZNF292, ZNF451, ZNF586, ZNF609, ZNF655, ZNF83

Down-regulated or lower (498):
PTPN11, PRPF40A, SON, TACC3, HAUS6, RPS19, EHBP1, WDR27, ARK2N, KDM4B, MACF1, ABHD3, SLC25A42, ZMYM5, XPO1, GRAP2, CCNB1IP1, SLC39A11, C2CD5, MMAB, UCHL5, EIF3H, MED13, PRRC2B, AP2A2,
JPT1, TTC7B, ASXL1, SCAI, NRDC, SMCHD1, ANKRD13C, GALNTL6, PHC3, POLR2B, GLS2, SHPRH, KAZN, TALDO1, CNOT10, RPL18, PDZD8, CFAP20DC, GON4L, USP4, CMTM4, SUMF1, RHBDD2, PTK2, BACH2,
UQCRC1, PHC2, CTBP2, ARFIP1, MZF1, SMIM44, DLGAP5, YARS1, GGA2, FHIT, ST6GAL1, DYNC1LI2, TUBB6, PLCL1, PIP5K1B, AFF4, LRP5, ITFG2, IMMP2L, PSMA1, SUCLG2, E2F3, UGGT1, EP400, ESRRB,
RABGAP1, RTN3, TRA2A, JAK1, CLPX, KRT8, P4HB, NPL, EIF5B, KIF15, RCC1, IPO7, SNX8, PPFIA1, MCM9, WNK1, DIP2B, KNTC1, CDC42BPA, B3GALNT2, POLR3A, CREB3L1, PAN3, UBP1, SMC1A,
NFAT5, KANSL1, GART, DNAJC3, RPS11, VPS13D, AP2B1, RNF19A, ZSWIM5, BRD4, ATP2A3, TRIM27, RICTOR, SORBS1, CHPT1, PIGU, PELI1, KLHL22, GOLIM4, STEAP1B, PPP1R8, IRF3, RHOT1, BICD1, ELOF1,
SIPA1L3, HDAC5, SDHA, SSR1, UBA6, RUFY2, RABGAP1L, ACAP2, CPEB4, TRIM56, DDOST, CALU, GRB2, PSME4, RETREG3, SH3BGRL3, TNRC6A, OXNAD1, TXNL1, TRAPPC10, SMAD3, ENO1, PSMD5, FARP2, GRIN2D,
MCM4, RFC2, DCAF10, RMND1, MINK1, SLC25A13, BRAF, MKI67, SMARCC1, TIMP1, NOC2L, SEC31A, LCORL, APOC1, SEMA4B, PKN2, SLC6A6, MBNL2, SFPQ, PITPNM2, PHF14, GOLGB1, MCPH1, GLRX3, TRIM24,
CCT3, DBF4B, PSMB7, GPHN, SEMA3A, RPL28, STK24, CCT4, MED13L, EIF2B3, CYRIB, KIFC3, TLK2, FAM222B, POLH, U2SURP, NUP42, PREPL, CDH12, ROCK1, TTF2, WRN, TNRC6B, CAVIN1, ANK1,
RAI14, UBXN7, PBRM1, ETV6, ATF7IP2, LTAP1, RPL37A, SOCS5, GNAQ, ZNF367, STXBP5, NIBAN1, TFRC, UBE2D3, ZNF804A, KARS1, TAFA2, NUDC, SLC20A2, CPSF2, RNF216, SLC2A1, GNPDA1, VAPB, SYNGAP1,
LEPROT, DNPEP, HAPSTR1, RAP1GDS1, CLIP2, TAX1BP1, SACK1A, MCEE, DYNLL1, FBXO28, XYLB, STK40, HUWE1, MICU2, ZNF121, ARRB1, HBG1, USP34, TSLIG1, NCAM2, ZFX, SLC6A8, PARVB, PRPF3, SEPTIN9,
GOLPH3, POLA1, PUM2, PICALM, CBFA2T3, STON2, BLVRB, AAK1, ST3GAL2, BICRAL, ASPH, COG5, DHX15, SLC35D4, HDLBP, GABRE, FNDC3A, NCOA2, SLC25A37, ITFG1, RAB10, H4C3, ATP13A3, MLLT10, INTS4,
RHEB, TASP1, RFWD3, ST3GAL3, RANBP10, HIPK3, SCD, WWP1, CNOT1, SEC24D, NLN, SLC39A6, GATAD2A, DCTN2, SRRM1, PIK3CB, WDFY2, CCM2, CNOT4, PCSK7, COMMD10, RDX, EYA3, MYB, MYO1D,
SEC14L1, PI4KA, BRCA1, GSK3B, PPIB, TMC6, DPP8, LSG1, NFIB, TMEM41B, DDX1, PDSS1, MGA, DLK1, EIF4G1, PRMT3, NLK, ANO10, RBBP4, RPS8, SIL1, CHCHD2, LYN, ACSL3, FASTKD1,
BRWD1, MAP7, TGFBR3, GATA2, R3HDM2, ZFPM2, ANAPC5, SLC25A21, TTC28, HLCS, STAT3, FER, MOB1B, MDH2, SHQ1, YWHAG, ABCC5, ATG10, PRKCB, DENND1A, HBE1, MAP3K20, LOC112694756, VPS35, ARHGAP21,
WIPF2, ZFYVE9, ZCCHC7, ADPGK, COMMD1, CCDC57, UBE2V2, GPC5, ACD, H2AZ2, CDC7, CNKSR3, WASF2, EPRS1, PARK7, TNRC18, TAOK1, PPP2R2A, NFE2L2, FN1, DCAF6, CTSD, LUC7L3, CLASP1, MSL2,
DLGAP3, FKBP5, RB1, BCL2L2-PABPN1, ODF2, RPS3, GAPDH, RABGEF1, USP15, NMU, MZT2B, CLIC4, NUP58, SP100, LRP8, LDHA, ATAD2B, DMD, KIF20B, MYO19, SREK1, LAMP2, BCL2L13, WARS1, STAT5A,
IGF1R, MARCHF3, ZNF429, CMSS1, RPL27A, KPNB1, NBAS, DCP1A, TCF25, MBOAT7, ADAMTS14, POLG2, MAP3K4, ZNF175, SLC7A11, EIF4G3, MRPS21, NSUN4, PRKCA, CRLF3, XPC, UBA1, NAP1L4, HDAC3, SETX,
LARS1, EHD2, BAZ1A, RFX2, TASOR2, ANKRD27, HNRNPU, ARID4B, AGAP1, TTC3, RAD23B, ALDOC, KSR1, G3BP1, BLZF1, WDR76, SOS1, HSPB1, FOXK2, SNX29, LONP1, ABL1, NUCKS1, ARID1A, ATAD3A,
MSH2, NUP133, PKP4, SCARB1, PAICS, SBF2, MIPOL1, ZDHHC9, SRRT, RUNX1, ATXN10, FCHO2, HBG2, OSBP, DYM, KIF4A, ZNF106, SLC7A5, INTS8, TMEM63A, MPHOSPH9, NAA50, ELF2, CMBL, GOLGA2,
SUGP2, NUP160, LIMS1, AGL, PRKCSH, PABPC1, RELN, AKR1C1, LRCH3, PUS7, MFHAS1, UPF3A, COA1, SQLE, BZW2, CD151, DPEP2, CHD1, EIF4E, SRRM2, RHOA, CDC42BPB, SEC24B
